Silenced gene: RAB22A
Species: Homo sapiens
Database: CM4AI KOLF21J CRISPRi Gene Perturbation Atlas, Harmonizome

Up-regulated genes (280):
GFAP, LYST, LOX, SAMD3, ASH1L, TF, ARHGDIB, HLA-DQA1, GJC2, AKR7A3, CHRND, KLHDC1, CLEC19A, HSF5, SIDT1, CCNA1, MACROH2A1, IFT54, DLL4, NTRK2, HUS1B, DHRS7, LY96, UBE2U, IL2RA,
DNAH7, PSMD7, B4GAT1, GFRAL, SH3D19, PASK, PHOSPHO1, SOX1, OR2J2, GPR179, ANKFN1, RNF222, PTPN20, PGM1, WNT2, ARL14EPL, ARID5A, ARMC9, C11orf52, PCDHB10, YIPF7, LIX1, FGFR2, FLACC1, RIIAD1,
NMUR1, IMPA1, PGAM2, CAMK1G, ADH1A, ZP1, MRAP2, C9, NOS2, CACNA1F, AMER2, C4orf50, KCNA7, CABP4, DDX43, C20orf204, GP1BB, RDH8, G6PC3, MSANTD1, SLC25A34, FSHR, SMIM1, CST1, BRINP3,
TMEM213, LRRC71, CPHXL, NUCLEOLIN, CALCA, KCNAB2, BZW2, SRL, POFUT3, NFIX, WIZ, NOTUM, HS6ST3, TEKT5, BHLHA9, KIT, RPP40, TSSK6, RFPL2, BBS2, NT5C1B, CHURC1, C11orf58, FCRL5, PAGE4,
BHLHA15, KLHDC4, ART1, ASIC4, RPS28, ADAT3, P2RX7, SMIM13, ACSS1, ANKRD7, GSTT2B, RASL10A, PCDHGB3, MCF2L, JAKMIP1, KL, TEKT2, COX4I1, SEMA4F, LTBP2, FOXN4, VCX3B, CFAP43, ZNF554, IGFL2,
MCF2L2, TNNI3K, CD300LF, TEX48, NT5DC4, RAB36, LASP1NB, MBD5, LTB4R, KCTD19, EIF3B, FLT1, SLAMF6, GALNT17, TFF3, NOBOX, PAK1IP1, TMEM132E, VSIR, GLYATL3, MIP, ZNF436, GOLGA6L4, CCDC190, AIFM3,
ORM2, CFAP299, DRC1, MUC6, CARD9, CAPZA2, AKAP9, TMEM225B, PRR20G, SPEGNB, MTMR7, CKMT2, ABCB11, PRDM7, SULT1A3, GPR6, VSIG2, ISLR2, CINP, NAP1L3, ARHGDIG, MYORG, POU5F2, STK10, ECPAS,
ALDH4A1, CBY2, RAD21L1, GSR, LKAAEAR1, CASS4, LRFN2, RPS6KA1, IDUA, ZIM2, USP28, CPEB4, SPATA24, SLC5A1, GAL3ST2, RPAP3, R3HDM1, CLDN14, MEIG1, RAB4A, SULT2B1, FRG2C, RBM47, PITPNM3, ETV7,
NOTCH4, ITGA9, GRXCR1, TBXA2R, PTGFR, NWD2, CAPN9, AVPR1A, CFAP73, CES3, ABCC11, C2orf80, DNAJC5G, SPINK1, TRPM1, DISC1, PLXNB3, REXO4, NUDT17, GYS2, CFAP45, KRABD1, ZNF710, TPRX1, GCNT3,
VCAM1, CD22, S100A5, ZNF114, TSKS, FAM131C, AGXT2, VPREB3, GINS3, SMIM36, TBXT, ZBTB14, RPEL1, C3orf80, CCNYL1, PBOV1, CFAP126, PKHD1L1, RBM18, PTPN7, FOXD1, ARHGAP36, APOA2, ZPBP, MINAR2,
PCDHB1, USP26, XCR1, NIPSNAP3B, SF1, TRADD, TWIST2, CST11, ANKRD33, AHSG, ZNF534, MMP9, NR1H4, KRT3, BNIPL, GJA5, ZNF644, ACOT12, OR8D4, OR7C1, LOC122526780, CNOT3, PRKAA2, ARMCX6, MS4A4E,
IL12A, TMPPE, CHRNB3, ZNF563, TDRD10
